# CPC014 HA1E 6H-15-delta prostaglandin j2-10.0

Organism: Homo sapiens
Source: Enrichr library LINCS L1000 Chem Pert
Set type: genes differentially expressed after treatment with a drug or compound
Resource: https://clue.io/

Up-regulated or higher (124):
VIPAS39, ZNF629, NREP, ACTG1, PKLR, PPP1R14B, HEMK1, EPAS1, SLC30A10, PLP1, PLXNB1, SLC38A6, PODXL, FOSL2, RPL18, CCDC22, PHGDH, CTBP2, LIMCH1, PTPRJ, AP2S1, UBE2C, SLC22A1, ASRGL1, SSTR3,
COL1A1, SNCA, CD40, ITGB3, EP300, TMEM97, PAPOLB, PLXNA1, PLS3, CTNND2, ARHGEF3, BSPRY, VWA7, IGFBP1, CDH3, HUS1, DAP, EDA, IFNAR1, SIKE1, PLSCR2, CORO1A, ERLIN1, AMZ2, APOOL,
IL6ST, UBQLN2, ERC2, AOC4P, C11orf71, CD93, ECD, KXD1, SLC29A1, ADH5, ASCC1, PKP3, ADRA2B, TMEM258, AP3S2, SLC19A4P, AURKA, APOO, GAPDH, POLD4, CCT8L2, LIMK1, CDHR1, DERA, DMD,
PTMA, ZNF586, BNC2, ISOC1, HSPH1, CCL25, POP5, RBM15B, EFCAB11, CRY2, RNASEH2A, GYS1, C3, SPINK2, RFX1, CTF1, CCR9, ESR1, BTBD2, ELAVL1, UTP25, TRIM13, SOD2, SLC3A2, MVB12B,
RIMS2, TRAPPC11, RFC2, SRPK3, DYNC1LI2, MELK, LOXL1, RFPL2, MNAT1, PTK2B, TCF20, FNBP1, EIF1AX, C5, DICER1, DSG2, SPPL2B, COPS8, HSP90B1, CASKIN2, DTL, HNF4G, SRC, PLXDC1

Down-regulated or lower (58):
AFM, AICDA, ALDH7A1, ALDH9A1, ALDOA, ANGPT2, ARID5B, ASGR1, ASGR2, ASXL2, ATF4, ATP6V0A2, BABAM2, BBS4, BET1, BICD1, BTBD1, CCDC33, CCHCR1, CDC40, CDK10, CEP57, CLEC1B, CMA1, COLGALT2,
CRISP3, CRYZ, CUL9, DAG1, DAXX, DNASE1L1, DSP, ECEL1, EGFR, ETNK1, EYA2, FBLN1, FCER2, FFAR2, FKBP1A, FOXG1, GM2A, HTR5A, IL27RA, IL6ST, ITCH, NR1H2, PCM1, PIN1, PSMG1,
RPL39L, RPN1, TPI1, TWF2, ZNF783, ZNHIT2, ZSCAN12, ZYX
